Organism: Homo sapiens
Source: Harmonizome dataset GEO Signatures of Differentially Expressed Genes for Kinase Perturbations
Set type: kinase perturbation
Association: gene-kinase associations by differential expression of gene following perturbation of kinase
Measurement: gene expression by microarray

Increased expression (300):
ZNF524, BAIAP2L1, SRP68, TIMM23, FGF2, LYRM9, EGR1, RUNX1, SLK, NME1, KPNA2, SC5D, CSGALNACT2, COPG1, PAK1IP1, LOXL2, EIF3B, PKP1, HS2ST1, FHL3, TRMT61A, SIVA1, ZNF180, PGP, NEURL4,
PRMT1, CSTF2, BAZ1B, EEF1E1, SFT2D1, DHCR24, DUSP5, TNPO2, SERTAD1, WNT2, DTYMK, RARS1, SAR1A, EMG1, NFX1, PYCR1, EEIG2, NUCLEOLIN, GSS, CLIC1, UBXN6, UBQLN1, TMED10, SDC1, KCTD10,
ACTR2, SPTLC2, FDFT1, NUP62, NEK7, NSMAF, B9D1, HNRNPU, KIFC3, CDC42SE1, SLC16A7, MED17, TIMM17A, ABHD17A, HIGD1A, ETF1, AHSA1, NOP2, RAB11A, NDUFA12, SEC11C, SERPINB2, IFRD1, ERCC1, GET1,
TRPM8, CCNYL1, ATF6, WDR1, ARL16, MMD, ACSL4, QSOX2, EIF2S2, UAP1, PITPNB, AIDA, BIN1, CREB3L2, OSBPL9, RASA1, MRPL49, PACSIN2, VCAN, SLC20A1, PDRG1, KIFAP3, METAP2, TMEM39A, NAA38,
BRI3BP, NUS1, KLF6, RABIF, GFPT2, MFSD12, LTBP1, UBA5, STK24, PRAF2, SLC5A2, FNTB, PRUNE2, S100A16, SLC41A2, RRP9, RNF150, PBDC1, NINJ1, TRAPPC6B, ITPR3, GNG12, ELOVL6, RPF2, ARL4C,
PLCD1, MAP6, MRPL17, TRMT6, MTAP, FBXL14, RIPK3, AKR1B10, SMIM3, EIF6, AXL, MSMO1, PHYHD1, PITPNA, PSMB2, CERK, PVR, NQO1, REEP3, ETV5, MBOAT7, RAB2A, LGALS3, IRF2BP2, TGIF1,
PIAS2, AHCY, FASN, MTFR1, ATP6V1E1, PSMD6, NAA50, SEC13, TTC19, TRIM8, TIMM8A, IQGAP1, UBE2D3, ARG1, TMEM208, DPY19L3, NRN1, SF3B4, USP28, WWP2, MDH2, ILK, MYBBP1A, GPD2, GNB4,
APOOL, MRTO4, POMP, UBTD1, SLC35C1, LUC7L, POLR2F, PSMA4, ANO1, GAS7, MYOF, JPT1, TMX1, EIF2S1, SART1, CCT8, AHCTF1, FKBP11, CLIP2, RHBDD2, MARCHF8, PXDN, ACLY, NSDHL, NUCKS1,
RHOQ, UXS1, RECQL, SSR1, CCT6A, DDX49, TSPAN2, SERPINB9, TMEM214, MMP16, CUL1, ESF1, SMAGP, BDKRB2, SLC7A6, TPBG, PFKP, TEC, HNRNPL, PWWP3B, ZBTB44, FJX1, BHLHE40, MEF2A, WDR43,
FOSL1, PDCD6, GAK, FTSJ3, RTKN, GNE, SPAG9, TOMM20, EIF4G2, XBP1, GNL3, TSPAN8, BAIAP2, GORASP2, CDC42EP4, MCL1, ARL4A, YIF1A, ABCE1, HTT, NPTX1, YIPF5, S100A4, PDIA3, PRMT5,
ACAT2, ARPC5, TCP1, CNRIP1, NAP1L1, TLE1, PLEC, EMB, KCTD15, CAPG, EIF1AY, PSMD5, ENPP1, LMNA, REXO2, KDELR2, RAB11FIP5, SSR2, ELOC, CHCHD1, CCND1, FDPS, GXYLT1, ABHD2, ATP2B1,
GSTCD, SURF4, NID2, MRPL43, SMAD5, ATXN10, PCNP, SEC22B, B4GALT6, COQ8B, TAF9, TRAK2, EBNA1BP2, PLA2G4A, AP2A2, MGST2, DR1, REEP5, JTB, MAPK6, DPY19L1, TUBA4A, PINX1, MRPL39, JPT2

Decreased expression (300):
FLCN, LMBRD1, NUDT4, TBC1D31, DAB2, GSTA5, TRIM5, NXT1, SELENBP1, PALS2, NPR2, RNF13, CP, ANKRD12, EMC2, CPSF6, MCCC1, TRAPPC12, CTSH, GDI1, PIGS, TBC1D19, PDLIM2, PATZ1, GULP1,
CLK1, PTDSS2, NEO1, DHRS3, CREBL2, METRNL, RIGI, CTNNAL1, AAMDC, CEP70, FZD1, SUN2, RETREG2, TRIM32, OXR1, NUDT2, MGMT, ADD3, STRADB, KCTD9, VSNL1, MIER3, LAMP2, TMEM9B, ISCU,
TSEN34, POC5, ADAMTS15, DTWD1, DDR2, RNF19A, RAB11FIP1, SLC27A1, NUDT16L1, HELB, CAVIN2, WIZ, ICAM1, GZF1, ZHX1, SLC4A4, CD83, KLF11, HS1BP3, BCKDHA, SUCLG2, HEXB, XPA, SURF1, INPP5K,
CYP26B1, TAX1BP1, ZNF148, TMEM203, AKAP7, SH2D4A, ZNF346, FAM180A, GIMAP6, SEMA6D, ZC3H6, TNIP1, RNF168, RCAN2, BMP4, RGMA, IDUA, CDO1, SLC2A13, TLE2, PROS1, SPTA1, OGN, LPL, SMPD1,
CLTB, TTC3, LIMK2, SH3TC2, TFDP2, ZFTRAF1, NUDT12, PDGFRA, ADAMTSL4, SNUPN, PLXNB2, DHX57, CDADC1, SLC19A2, RFT1, RAI14, TNC, ATP6V1A, ZFAND6, TNRC6C, GRTP1, PHPT1, PER2, ETFRF1, DMPK,
LPAR1, ANXA3, AQP9, CNNM2, EXOC2, NGB, KLHL24, PPP1R21, SDC2, GRN, ABHD17C, TXNDC15, OLFML2A, GADD45B, TWSG1, LAMB2, ORMDL2, TRAFD1, CDC73, TSPAN6, CDC42EP2, TRAPPC6A, SPATS2L, SLC41A1, SNIP1,
NTNG1, ATAD1, TRIM24, ATG3, RASSF7, ERCC6L2, NFU1, LZIC, KIZ, H4C14, BBS7, FGF13, AFAP1L2, ITM2B, NUDT18, CDK19, CALCOCO1, EDRF1, MDH1, FAM171B, RGL1, ACOT2, ING2, ZNF202, AGA,
ZKSCAN3, PHOSPHO2, AMOTL2, ATOH8, ZNF521, LRPAP1, KANSL3, MED12, CPQ, DENND2B, FUT8, STMN1, UROD, PON2, ABL1, PABIR1, HMOX1, EIF5A2, ZMIZ2, BCAT2, ZNFX1, PYGB, BLOC1S6, BEND5, OXCT1,
FMO5, LYSMD4, DGAT2, LMF2, NAP1L3, MYNN, SPATA24, CKS2, FMO3, ABHD14A, EHBP1, GUSB, TCN2, MATR3, DYNC1I1, RPP25L, TESK1, PBX3, ZFP36L1, CCNG2, GNB5, SORD, RNF122, TSEN54, HMG20A,
MAGI2, CCDC28A, UNC119, ETFBKMT, USP21, B4GALT4, IFT70B, IL17RE, SDHAF3, NADK2, DCAF7, PAICS, NPAT, PCOLCE, SLC48A1, KLHL7, KLF5, ST3GAL6, LNX2, KANK4, MED23, SLC4A3, RNF111, CLIC3, UBE2Q1,
RAB33A, FAT4, RNF146, CLDN11, GTPBP2, RAB18, PSMF1, ENTPD2, C1QTNF5, RBFA, MORC4, COQ10A, PGRMC1, POPDC3, ZNF365, BRPF1, IFI30, IRF9, ZNF423, LAMB3, CKAP2, RABGAP1L, CCDC80, GPC1, COQ7,
IPO13, HSPA2, MXRA8, PAXBP1, ARHGAP18, DNAJC27, EIF4EBP3, SCO1, IGBP1, PNISR, CDC42EP3, SCPEP1, OSTM1, TNFSF13, DECR2, INTS4, ZSWIM6, ACOX1, RTF2, MYD88, CHD3, FLRT3, MCOLN1, ANTKMT, HMMR

Gene set: EGFR_drugactivation_20_GDS2146
Study: GDS2146
Link: http://www.ncbi.nlm.nih.gov/geo/query/acc.cgi?acc=GDS2146
